# WZ-7043

Organism: Homo sapiens
Source: Enrichr library LINCS L1000 Chem Pert Consensus Sigs
Set type: genes differentially expressed after treatment with a drug or compound
Resource: https://maayanlab.cloud/sigcom-lincs/#/Download

Up-regulated or higher (247):
ABHD4 ACAT2 ACLY ACTG2 ADCY2 AHNAK2 ALDOC ANP32E ANXA6 ARMCX3 AURKB AUTS2 BAG2 BASP1 CADM1 CAPN6 CARHSP1 CARMIL1 CBX1 CCL4 CD79B CD83 CDH1 CDK16 CES1
CHI3L2 CHMP6 CKB CLU CNN3 COCH CORO1A CORO1C CRABP1 CRABP2 CRNN CRYAB CS CSRP2 CSTB CUX2 CYB561 CYP4B1 DBI DCPS DCX DDAH2 DDIT4 DDR2 DHCR7
DLAT DLG1 DLK1 DNAJA1 DNMT3B DPP3 DUSP1 EDN1 EFHD1 EFNA4 ELAVL1 EMP2 ENPP2 EPHB2 EZR FABP5 FADS1 FADS2 FADS3 FAM107A FASN FDPS FEN1 FERMT2 FGFBP1
FGG FLNA FMO2 FNBP1L FOXK2 FRS2 FSTL3 FXYD6 GABRE GAL GINS2 GJA1 GLO1 GLUL GMPS GNAS GPC3 GPR153 GPR161 GPR20 GSTA4 HACD3 HILPDA HMGB3 HMGCS1
HMOX1 HNRNPAB HOOK2 HSD17B7 HSPB1 HSPD1 HSPH1 HTR3A ID2 IDH2 IDI1 IGFBP5 IGHMBP2 IGSF3 IL1RN IL33R IMPA2 INSIG1 ISOC1 JADE3 JMJD6 KANK2 KIF5C KIFAP3 KRT15
LIMCH1 LIPG LMO4 LSS MAP3K6 MDH1 MDK MELK MEX3D MFAP4 MGST3 MIS18A MLLT11 MRTFB MSH6 MSMO1 MYBL2 MYH10 MYL9 MYLK NDRG1 NDST1 NDUFA6 NEBL NFATC4
NOLC1 NT5DC2 NUDT3 NUP205 NXN OGN OXCT1 P4HA2 PAFAH1B1 PAGE4 PAK1 PAX5 PAX6 PCDH9 PDHA1 PDK3 PEA15 PFKL PFN2 PGAM1 PIK3C2B PIK3R3 PIR PITX1 PLAAT3
PLCG2 PLEKHJ1 PMEL PMVK PODXL POLA2 PRDX2 PRKCB PRRC2A PSMB3 PTK7 PTN QPRT RAB15 RAB23 RAB25 RARA RARRES2 RASIP1 RBM14 RHOB ROBO1 RRAGD RTL8C S100A7
SC5D SCD SFPQ SFTPC SH3GLB2 SKP2 SLC25A11 SLC39A8 SMAD1 SMAD6 SMCO4 SQLE SRD5A1 SRSF7 STK26 STMN1 TBC1D16 TCF3 TDP1 TENM3 TFRC TGM2 TGM3 TMEM106C TMSB15A
TP53 TRIM29 TRIP10 TRIP13 TSC22D2 TTC39A TUBB TUBB3 TUBB4B TUBB6 TYMP U2AF1 UBQLN2 UPF3B USP13 VASH2 VAT1 VLDLR VPS28 VWF YWHAQ ZBTB5

Down-regulated or lower (246):
GABRP KLF2 CEMIP HOXD1 CYBB DNAJA3 PRNP DEFA4 ATM TLR3 CCN2 TFB2M LEF1 CHN2 LPAR6 SLC16A4 ADCY1 SPRY2 LGALS3BP EAPP ACVR1 MT1H SRPX DLC1 AQP3
POLR1D MT1F IER3 ADD3 NBR1 TIPARP CD302 DUSP4 TNFAIP6 CA12 AHR LGALS4 OSBPL3 FBP1 GNG11 CNBP PON3 LY6E NRIP1 DUSP6 CSTA MT1G RGS2 MET ESR1
INHBA TIMP3 CCN3 GNLY SH2B3 NR4A2 TFF1 CGRRF1 IGBP1 KYNU ADAMTS5 ATG14 COQ8A PDLIM3 HMGCS2 SLC16A6 HOXB2 OAS2 CLEC4A TM4SF1 HERPUD1 CHL1 CPM TCN1 FPR3
SSPN CASP8 TPM2 GYPC SCG5 RXYLT1 TRIM8 TSPAN7 ITGBL1 NBPF10 BHLHE41 PTPRN2 RBM47 DDX21 PHLDA1 TCTA GDF15 MAP3K7CL ZNF586 GIMAP4 IL10RA TNFRSF12A ADGRG6 TFPI2 RGS10
CCR2 CASP4 UGT8 GSPT2 FOSL1 DNAJB14 ITPRID2 SFRP1 RNF128 CFI VCAN FIS1 CD55 SLAMF7 CLC PBLD MANSC1 TLR4 CRYBG1 DIPK1A LY75 SPATA20 ANXA10 RNASE6 MBNL2
FKBP11 AGTR1 RIOK3 SELL SPARC F2RL1 PLAT ETNK1 GSDMB AKR1C3 MT1X ARG1 HERC6 MYC CEP57 HOXB7 PCSK1 MT2A AXL IFIT1 TXNIP CA2 NTRK2 SLC4A4 JUN
QPCT GSAP MT1E S100A12 FN1 OLFM4 LY96 STEAP1 AMIGO2 TLR1 CPB1 NID2 MEOX2 HOPX LSM5 EPS8 ZFPM2 ATF3 PLCL2 SLC20A1 MBOAT7 SERPINE2 FBXO28 ITGB5 TIMP1
IPO13 CTSK HSD17B11 PERP PDGFD CSGALNACT1 IL7 SORBS2 GRIA2 ST18 SLC6A15 CXCL5 CNIH1 SLC38A2 S100P GLG1 RTN1 VNN1 RTP4 ADA2 GNAI1 EREG CCL20 FXYD5 CSNK2A2
EGR2 ITGA6 HBB ABCA8 APOBEC3G LXN TSPAN1 RAP1GAP2 NNMT CCN1 FST KCNE4 THBS2 GIMAP6 BID SPRY1 DNAJC12 AREG EVI2A SNAP25 CSRP1 NR3C1 STK17A TGFBI TSPAN5
F5 CFH PTPRE SLC30A1 CXCL11 TNFRSF10B NT5E EGR3 PDGFC ADIPOR1 APOD CHGB CREBL2 CASP10 NOTCH2NLA ZBTB18 ABCC3 CTSS SPP1 EIF1AY RPS4Y1
